Organism: Homo sapiens
Source: CM4AI KOLF21J CRISPRi Gene Perturbation Atlas, Harmonizome

Up-regulated genes (255):
ABCB11, ABCG5, ABO, ACTR1B, ACY3, ADARB2, ADGB, AGBL1, AKR7L, ALX4, AMN, ANGPTL5, ANKRD53, ANKRD63, ANXA13, ARHGDIB, ARHGEF2, ARR3, ASAH2, ASGR2, ATP13A5, AXDND1, AXL, BID, BIRC3,
BLNK, BNC1, C10orf53, C13orf46, C2CD4D, C8orf90, CABS1, CALU, CARD18, CCDC120, CCDC88C, CCER2, CCL5, CCNO, CD3E, CDC20B, CDK16, CEP162, CES4A, CFAP74, CIMIP3, CLDN7, CLEC1A, COL9A2, COLQ,
COX7C, CPNE5, CSNK2A2IP, CST7, CTC1, CYTH4, DEAF1, DES, DHCR24, DHRS9, DOP1B, ENPP6, ENTPD3, EPOP, ERICH6B, ERVW-1, FAM181B, FAM217A, FAM221B, FBXL5, FEM1C, FFAR2, FFAR4, FGD2, FGF14,
FGR, FKBP1C, FXYD3, GALNT15, GARIN1A, GGA2, GGT6, GJA5, GLRA3, GLYATL3, GPR12, GPR20, GPRC5D, GPRIN3, GRAPL, GSTT2, GTSF1, GYPE, H3-7, HAMP, HAS1, HSD17B13, HTR3E, HTR6, IFIH1,
IL1A, IL4R, IRAK1, ISL2, ITGBL1, KCNA5, KCNF1, KCNT1, KLHL31, KLHL35, KLK11, KLRB1, KLRK1, KRT14, LCN15, LMAN1L, LPO, LRRC43, LRRC55, LRRC61, LRRC8D, LRTM3, LUZP1, MAMDC4, MAP3K7CL,
MATCAP1, MBOAT4, METTL25, MNT, MR1, MSLN, MYBPHL, MYH6, MYO7B, NANOS3, NBEAL2, NEUROD1, NHERF1, NIM1K, NPAS4, NUCB1, NXNL1, OLFM4, OPN5, OR1R1, OR2F1, OR52P1, OTOS, P2RX2, P2RY13,
PAN3, PARP15, PATE1, PATE3, PDF, PDPK1, PENK, PIP5KL1, PLCL2, PLEK2, PMP2, POU3F2, PPDPF, PRAM1, PRAP1, PROX2, PRPF8, PTP4A2, PTPN5, RAB33A, RAB7B, RFX5, RIMS2, RNF148, RNF225,
RXFP2, SBSN, SERTM1, SHH, SIGLEC11, SIX2, SLC15A5, SLC26A4, SLC2A2, SLC2A5, SLC36A2, SLC46A2, SLC67A1, SLC7A9, SLC8A3, SMOC1, SPAAR, SPAG8, SPMIP7, SPSB4, SRPK3, SSX3, STARD8, STRBP, SYCE3,
SYCP2, TAF1B, TAF9B, TAL2, TAS2R5, TBATA, TBC1D28, TBX21, TEX19, TEX52, THAP4, TLR5, TMDD1, TMEM106B, TMEM179, TMEM184C, TMEM191B, TMEM229A, TMEM82, TMEM87A, TMTC1, TNFRSF13B, TNNI1, TOR4A, TPPP,
TPR, TRADD, TRIM10, TRIM4, TRIM68, TRIM74, TRMT13, TRPV5, TSPAN32, TWIST1, TXNIP, TYRP1, UCP1, USP26, VCX3A, VSX1, VWA3A, VWA7, WFDC11, WNT2, WNT4, WNT7B, WT1, WWOX, ZAR1,
ZC3H11B, ZIC5, ZNF428, ZNF675, ZNF703

Silenced gene: ZNF280A
